Gene set: LJP008 HT29 24H-pracinostat-10
Species: Homo sapiens
Database: Enrichr library LINCS L1000 Chem Pert
Set type: genes differentially expressed after treatment with a drug or compound
Resource: https://clue.io/

Up-regulated or higher (136):
- TUBA1A (tubulin alpha 1a)
- CHGB (chromogranin B)
- ATP6V1D (ATPase H+ transporting V1 subunit D)
- FBXO2 (F-box protein 2)
- RGS10 (regulator of G protein signaling 10)
- SPINK2 (serine peptidase inhibitor Kazal type 2)
- CHI3L2 (chitinase 3 like 2)
- DNAJB1 (DnaJ heat shock protein family (Hsp40) member B1)
- DDX3Y (DEAD-box helicase 3 Y-linked)
- GNS (glucosamine (N-acetyl)-6-sulfatase)
- H2BC12 (H2B clustered histone 12)
- MT1X (metallothionein 1X)
- MAN2B1 (mannosidase alpha class 2B member 1)
- RRAGC (Ras related GTP binding C)
- PCSK1N (proprotein convertase subtilisin/kexin type 1 inhibitor)
- MAGEA3 (MAGE family member A3)
- WIPI1 (WD repeat domain, phosphoinositide interacting 1)
- TSPAN4 (tetraspanin 4)
- RAB11FIP1 (RAB11 family interacting protein 1)
- NCF1C (neutrophil cytosolic factor 1C (pseudogene))
- IFI6 (interferon alpha inducible protein 6)
- RAD9A (RAD9 checkpoint clamp component A)
- WDR19 (WD repeat domain 19)
- PRAF2 (PRA1 domain family member 2)
- FN1 (fibronectin 1)
- COL11A1 (collagen type XI alpha 1 chain)
- CHRDL1 (chordin like 1)
- RRAGD (Ras related GTP binding D)
- IRF8 (interferon regulatory factor 8)
- NEBL (nebulette)
- H2BC5 (H2B clustered histone 5)
- IFI30 (IFI30 lysosomal thiol reductase)
- AKR1A1 (aldo-keto reductase family 1 member A1)
- GADD45B (growth arrest and DNA damage inducible beta)
- NHERF1 (NHERF family PDZ scaffold protein 1)
- METRN (meteorin, glial cell differentiation regulator)
- JUND (JunD proto-oncogene, AP-1 transcription factor subunit)
- NPC2 (NPC intracellular cholesterol transporter 2)
- NPC1 (NPC intracellular cholesterol transporter 1)
- GULP1 (GULP PTB domain containing engulfment adaptor 1)
- RPA3 (replication protein A3)
- BZW2 (basic leucine zipper and W2 domains 2)
- H1-2 (H1.2 linker histone, cluster member)
- STAT1 (signal transducer and activator of transcription 1)
- TPCN1 (two pore segment channel 1)
- TUFT1 (tuftelin 1)
- AMDHD2 (amidohydrolase domain containing 2)
- CXCL9 (C-X-C motif chemokine ligand 9)
- DYRK3 (dual specificity tyrosine phosphorylation regulated kinase 3)
- VAT1 (vesicle amine transport 1)
- OSTM1 (osteoclastogenesis associated transmembrane protein 1)
- CITED2 (Cbp/p300 interacting transactivator with ED-rich tail 2)
- GRN (granulin precursor)
- STXBP1 (syntaxin binding protein 1)
- HLTF (helicase like transcription factor)
- EPB41L2 (erythrocyte membrane protein band 4.1 like 2)
- MT1E (metallothionein 1E)
- MT1H (metallothionein 1H)
- KIF2C (kinesin family member 2C)
- PALLD (palladin, cytoskeletal associated protein)
- STC1 (stanniocalcin 1)
- PCDH9 (protocadherin 9)
- CHKA (choline kinase alpha)
- GLRX (glutaredoxin)
- TMEM135 (transmembrane protein 135)
- TOX (thymocyte selection associated high mobility group box)
- LGMN (legumain)
- G6PD (glucose-6-phosphate dehydrogenase)
- VWA5A (von Willebrand factor A domain containing 5A)
- BLVRB (biliverdin reductase B)
- TNNT1 (troponin T1, slow skeletal type)
- MICB (MHC class I polypeptide-related sequence B)
- LPIN1 (lipin 1)
- KCNJ16 (potassium inwardly rectifying channel subfamily J member 16)
- ID2 (inhibitor of DNA binding 2)
- GOLGA8H (golgin A8 family member H)
- MT2A (metallothionein 2A)
- COL21A1 (collagen type XXI alpha 1 chain)
- NUPR1 (nuclear protein 1, transcriptional regulator)
- EZR (ezrin)
- ZDHHC11 (zDHHC palmitoyltransferase 11)
- DNAJC6 (DnaJ heat shock protein family (Hsp40) member C6)
- KDM5D (lysine demethylase 5D)
- TUBB2A (tubulin beta 2A class IIa)
- TSPAN13 (tetraspanin 13)
- EIF1AY (eukaryotic translation initiation factor 1A Y-linked)
- HMG20B (high mobility group 20B)
- SCPEP1 (serine carboxypeptidase 1)
- NEU1 (neuraminidase 1)
- H2BC12L (H2B clustered histone 12 like)
- UAP1L1 (UDP-N-acetylglucosamine pyrophosphorylase 1 like 1)
- RAC2 (Rac family small GTPase 2)
- ABCB6 (ATP binding cassette subfamily B member 6 (LAN blood group))
- AOX1 (aldehyde oxidase 1)
- CARMIL1 (capping protein regulator and myosin 1 linker 1)
- CD24 (CD24 molecule)
- NQO2 (N-ribosyldihydronicotinamide:quinone dehydrogenase 2)
- RETREG1 (reticulophagy regulator 1)
- BLVRA (biliverdin reductase A)
- KYNU (kynureninase)
- PLA2G15 (phospholipase A2 group XV)
- GNA11 (G protein subunit alpha 11)
- SQSTM1 (sequestosome 1)
- CDKN1A (cyclin dependent kinase inhibitor 1A)
- SCD (stearoyl-CoA desaturase)
- SNX2 (sorting nexin 2)
- ENPP1 (ectonucleotide pyrophosphatase/phosphodiesterase 1)
- CSTA (cystatin A)
- CCN1 (cellular communication network factor 1)
- SELENOP (selenoprotein P)
- RTN3 (reticulon 3)
- CYFIP2 (cytoplasmic FMR1 interacting protein 2)
- H2AC6 (H2A clustered histone 6)
- FADS1 (fatty acid desaturase 1)
- ALDOC (aldolase, fructose-bisphosphate C)
- EPHX1 (epoxide hydrolase 1)
- CCNG2 (cyclin G2)
- HERPUD1 (homocysteine inducible ER protein with ubiquitin like domain 1)
- FUCA1 (alpha-L-fucosidase 1)
- CTSL (cathepsin L)
- H4C8 (H4 clustered histone 8)
- FZD2 (frizzled class receptor 2)
- LMO3 (LIM domain only 3)
- NAP1L3 (nucleosome assembly protein 1 like 3)
- JARID2 (jumonji and AT-rich interaction domain containing 2)
- INSIG1 (insulin induced gene 1)
- MAGEB2 (MAGE family member B2)
- HMGCS1 (3-hydroxy-3-methylglutaryl-CoA synthase 1)
- TKTL1 (transketolase like 1)
- FOXO4 (forkhead box O4)
- DMXL2 (Dmx like 2)
- GNB5 (G protein subunit beta 5)
- H3C10 (H3 clustered histone 10)
- PCMT1 (protein-L-isoaspartate (D-aspartate) O-methyltransferase)
- PSAP (prosaposin)
- MT1F (metallothionein 1F)

Down-regulated or lower (123):
- A2M (alpha-2-macroglobulin)
- ADGRE5 (adhesion G protein-coupled receptor E5)
- ADGRL2 (adhesion G protein-coupled receptor L2)
- ALDH5A1 (aldehyde dehydrogenase 5 family member A1)
- ANO1 (anoctamin 1)
- ANXA1 (annexin A1)
- ANXA10 (annexin A10)
- AREG (amphiregulin)
- ARHGEF2 (Rho/Rac guanine nucleotide exchange factor 2)
- ATP10B (ATPase phospholipid transporting 10B (putative))
- AUTS2 (activator of transcription and developmental regulator AUTS2)
- AZGP1 (alpha-2-glycoprotein 1, zinc-binding)
- CAPN2 (calpain 2)
- CBFB (core-binding factor subunit beta)
- CCNA2 (cyclin A2)
- CD58 (CD58 molecule)
- CDC50B (cell division cycle 50 P4-ATPase accessory subunit B)
- CDK1 (cyclin dependent kinase 1)
- CDKN2A (cyclin dependent kinase inhibitor 2A)
- CEMIP (cell migration inducing hyaluronidase 1)
- COL4A1 (collagen type IV alpha 1 chain)
- COL6A1 (collagen type VI alpha 1 chain)
- COMT (catechol-O-methyltransferase)
- CRYZ (crystallin zeta)
- DDX21 (DExD-box helicase 21)
- DENND2D (DENN domain containing 2D)
- DPYSL3 (dihydropyrimidinase like 3)
- EIF1AX (eukaryotic translation initiation factor 1A X-linked)
- ENG (endoglin)
- EPCAM (epithelial cell adhesion molecule)
- ESR1 (estrogen receptor 1)
- ESRP1 (epithelial splicing regulatory protein 1)
- ETS2 (ETS proto-oncogene 2, transcription factor)
- FA2H (fatty acid 2-hydroxylase)
- FABP5 (fatty acid binding protein 5)
- FERMT1 (FERM domain containing kindlin 1)
- FHL2 (four and a half LIM domains 2)
- FPGS (folylpolyglutamate synthase)
- GPX2 (glutathione peroxidase 2)
- GRWD1 (glutamate rich WD repeat containing 1)
- HBB (hemoglobin subunit beta)
- HMGCS2 (3-hydroxy-3-methylglutaryl-CoA synthase 2)
- HNRNPDL (heterogeneous nuclear ribonucleoprotein D like)
- HOXA10 (homeobox A10)
- HOXB2 (homeobox B2)
- HPGD (15-hydroxyprostaglandin dehydrogenase)
- IGFBP2 (insulin like growth factor binding protein 2)
- IL1RN (interleukin 1 receptor antagonist)
- IL20RA (interleukin 20 receptor subunit alpha)
- ITGA6 (integrin subunit alpha 6)
- KLK10 (kallikrein related peptidase 10)
- KLK11 (kallikrein related peptidase 11)
- KLK6 (kallikrein related peptidase 6)
- KRT13 (keratin 13)
- LDHB (lactate dehydrogenase B)
- LEF1 (lymphoid enhancer binding factor 1)
- LGALS3BP (galectin 3 binding protein)
- LRIG1 (leucine rich repeats and immunoglobulin like domains 1)
- MAD2L1 (mitotic arrest deficient 2 like 1)
- MAFF (MAF bZIP transcription factor F)
- MANSC1 (MANSC domain containing 1)
- MAP3K5 (mitogen-activated protein kinase kinase kinase 5)
- MAPK13 (mitogen-activated protein kinase 13)
- MARCKS (myristoylated alanine rich protein kinase C substrate)
- MBNL1 (muscleblind like splicing regulator 1)
- MCCC2 (methylcrotonyl-CoA carboxylase subunit 2)
- MECOM (MDS1 and EVI1 complex locus)
- MGST2 (microsomal glutathione S-transferase 2)
- MPZL2 (myelin protein zero like 2)
- MRPL12 (mitochondrial ribosomal protein L12)
- MSLN (mesothelin)
- MSMB (microseminoprotein beta)
- MYC (MYC proto-oncogene, bHLH transcription factor)
- MYRF (myelin regulatory factor)
- NES (nestin)
- NIBAN1 (niban apoptosis regulator 1)
- NID1 (nidogen 1)
- NMI (N-myc and STAT interactor)
- NSD2 (nuclear receptor binding SET domain protein 2)
- P4HTM (prolyl 4-hydroxylase, transmembrane)
- PDZRN3 (PDZ domain containing ring finger 3)
- PGCKA1 (PDCD10 and GCKIII kinases associated 1)
- PIK3C2B (phosphatidylinositol-4-phosphate 3-kinase catalytic subunit type 2 beta)
- PLAT (plasminogen activator, tissue type)
- PLBD1 (phospholipase B domain containing 1)
- PPARG (peroxisome proliferator activated receptor gamma)
- PPIC (peptidylprolyl isomerase C)
- PTBP3 (polypyrimidine tract binding protein 3)
- RAB25 (RAB25, member RAS oncogene family)
- RBPMS (RNA binding protein, mRNA processing factor)
- RCN1 (reticulocalbin 1)
- SCUBE2 (signal peptide, CUB domain and EGF like domain containing 2)
- SINHCAF (SIN3-HDAC complex associated factor)
- SLC27A2 (solute carrier family 27 member 2)
- SLC35F2 (solute carrier family 35 member F2)
- SLC5A6 (solute carrier family 5 member 6)
- SMAD3 (SMAD family member 3)
- SMAGP (small cell adhesion glycoprotein)
- SORBS2 (sorbin and SH3 domain containing 2)
- SORL1 (sortilin related receptor 1)
- SOX17 (SRY-box transcription factor 17)
- SPINK1 (serine peptidase inhibitor Kazal type 1)
- SPRR3 (small proline rich protein 3)
- SPRY1 (sprouty RTK signaling antagonist 1)
- SPRY2 (sprouty RTK signaling antagonist 2)
- SRI (sorcin)
- ST7 (suppression of tumorigenicity 7)
- STEAP1 (STEAP family member 1)
- SYNJ2 (synaptojanin 2)
- TACSTD2 (tumor associated calcium signal transducer 2)
- TFF1 (trefoil factor 1)
- TFF3 (trefoil factor 3)
- TGFBR3 (transforming growth factor beta receptor 3)
- TM4SF1 (transmembrane 4 L six family member 1)
- TMPRSS4 (transmembrane serine protease 4)
- TP53 (tumor protein p53)
- TSPAN8 (tetraspanin 8)
- UBE2C (ubiquitin conjugating enzyme E2 C)
- UPK1B (uroplakin 1B)
- VWF (von Willebrand factor)
- XBP1 (X-box binding protein 1)
- XIST (X inactive specific transcript)
- YBX3 (Y-box binding protein 3)
